Organism: Homo sapiens
Source: Enrichr library LINCS L1000 Chem Pert
Set type: genes differentially expressed after treatment with a drug or compound
Resource: https://clue.io/

Up-regulated or higher (130):
- TSPAN7 (tetraspanin 7)
- MT1F (metallothionein 1F)
- CKB (creatine kinase B)
- SCD5 (stearoyl-CoA desaturase 5)
- NPDC1 (neural proliferation, differentiation and control 1)
- OPTN (optineurin)
- PTGS1 (prostaglandin-endoperoxide synthase 1)
- ECM1 (extracellular matrix protein 1)
- CYBRD1 (cytochrome b reductase 1)
- LYN (LYN proto-oncogene, Src family tyrosine kinase)
- MEIS2 (Meis homeobox 2)
- NUPR1 (nuclear protein 1, transcriptional regulator)
- TUSC3 (tumor suppressor candidate 3)
- NMU (neuromedin U)
- AXL (AXL receptor tyrosine kinase)
- PFKM (phosphofructokinase, muscle)
- IGFBP7 (insulin like growth factor binding protein 7)
- BBLN (bublin coiled coil protein)
- XAF1 (XIAP associated factor 1)
- PNMA2 (PNMA family member 2)
- ECHDC2 (enoyl-CoA hydratase domain containing 2)
- AMFR (autocrine motility factor receptor)
- IGFBP2 (insulin like growth factor binding protein 2)
- PLS3 (plastin 3)
- FYB1 (FYN binding protein 1)
- TNFSF10 (TNF superfamily member 10)
- CD81 (CD81 molecule)
- PRKACB (protein kinase cAMP-activated catalytic subunit beta)
- GSTA4 (glutathione S-transferase alpha 4)
- TSPAN4 (tetraspanin 4)
- KCNMA1 (potassium calcium-activated channel subfamily M alpha 1)
- PSMB9 (proteasome 20S subunit beta 9)
- SERPINF1 (serpin family F member 1)
- SPRY4 (sprouty RTK signaling antagonist 4)
- EGFR (epidermal growth factor receptor)
- GM2A (ganglioside GM2 activator)
- MT1E (metallothionein 1E)
- ANXA1 (annexin A1)
- BAG2 (BAG cochaperone 2)
- TGFA (transforming growth factor alpha)
- CP (ceruloplasmin)
- RGS5 (regulator of G protein signaling 5)
- SORD (sorbitol dehydrogenase)
- NQO2 (N-ribosyldihydronicotinamide:quinone dehydrogenase 2)
- CRTAP (cartilage associated protein)
- ZDHHC11 (zDHHC palmitoyltransferase 11)
- GALNT12 (polypeptide N-acetylgalactosaminyltransferase 12)
- SERPING1 (serpin family G member 1)
- IFRD2 (interferon related developmental regulator 2)
- FOSB (FosB proto-oncogene, AP-1 transcription factor subunit)
- ANXA11 (annexin A11)
- HLA-C (major histocompatibility complex, class I, C)
- SERPINE2 (serpin family E member 2)
- GPNMB (glycoprotein nmb)
- PAK1 (p21 (RAC1) activated kinase 1)
- EGR1 (early growth response 1)
- EPHX1 (epoxide hydrolase 1)
- DKK3 (dickkopf Wnt signaling pathway inhibitor 3)
- ATP2B4 (ATPase plasma membrane Ca2+ transporting 4)
- ENPP2 (ectonucleotide pyrophosphatase/phosphodiesterase 2)
- FGFR3 (fibroblast growth factor receptor 3)
- FBLN1 (fibulin 1)
- AQP1 (aquaporin 1 (Colton blood group))
- PLAT (plasminogen activator, tissue type)
- TFPI2 (tissue factor pathway inhibitor 2)
- SSR4 (signal sequence receptor subunit 4)
- EMP1 (epithelial membrane protein 1)
- EIF5A (eukaryotic translation initiation factor 5A)
- FOXF1 (forkhead box F1)
- CCL20 (C-C motif chemokine ligand 20)
- GUK1 (guanylate kinase 1)
- LOC100272216
- FST (follistatin)
- BSG (basigin (Ok blood group))
- TFPI (tissue factor pathway inhibitor)
- MAOA (monoamine oxidase A)
- ALDH1A3 (aldehyde dehydrogenase 1 family member A3)
- PRAME (PRAME nuclear receptor transcriptional regulator)
- ADD3 (adducin 3)
- SLC4A4 (solute carrier family 4 member 4)
- FOLR1 (folate receptor alpha)
- CFI (complement factor I)
- MSN (moesin)
- PCOLCE2 (procollagen C-endopeptidase enhancer 2)
- STC1 (stanniocalcin 1)
- F3 (coagulation factor III, tissue factor)
- EXPH5 (exophilin 5)
- LDHB (lactate dehydrogenase B)
- HEG1 (heart development protein with EGF like domains 1)
- LIMCH1 (LIM and calponin homology domains 1)
- AGPAT1 (1-acylglycerol-3-phosphate O-acyltransferase 1)
- RGL1 (ral guanine nucleotide dissociation stimulator like 1)
- TCFL5 (transcription factor like 5)
- TIMP3 (TIMP metallopeptidase inhibitor 3)
- PSPH (phosphoserine phosphatase)
- DUSP6 (dual specificity phosphatase 6)
- ALDH5A1 (aldehyde dehydrogenase 5 family member A1)
- MFAP5 (microfibril associated protein 5)
- GAA (alpha glucosidase)
- CALD1 (caldesmon 1)
- COLEC12 (collectin subfamily member 12)
- RAMP1 (receptor activity modifying protein 1)
- IFITM1 (interferon induced transmembrane protein 1)
- NDUFA1 (NADH:ubiquinone oxidoreductase subunit A1)
- GPX1 (glutathione peroxidase 1)
- IFITM3 (interferon induced transmembrane protein 3)
- CLEC2B (C-type lectin domain family 2 member B)
- IFITM2 (interferon induced transmembrane protein 2)
- SCNN1A (sodium channel epithelial 1 subunit alpha)
- FOS (Fos proto-oncogene, AP-1 transcription factor subunit)
- PLEKHB1 (pleckstrin homology domain containing B1)
- DNPH1 (2'-deoxynucleoside 5'-phosphate N-hydrolase 1)
- GBP1 (guanylate binding protein 1)
- PRRG4 (proline rich and Gla domain 4)
- MET (MET proto-oncogene, receptor tyrosine kinase)
- RNF130 (ring finger protein 130)
- ADAMTS1 (ADAM metallopeptidase with thrombospondin type 1 motif 1)
- HLA-DQA1 (major histocompatibility complex, class II, DQ alpha 1)
- PCK1 (phosphoenolpyruvate carboxykinase 1)
- UQCR11 (ubiquinol-cytochrome c reductase, complex III subunit XI)
- ME1 (malic enzyme 1)
- CCN1 (cellular communication network factor 1)
- PDP1 (pyruvate dehydrogenase phosphatase catalytic subunit 1)
- ATP5F1D (ATP synthase F1 subunit delta)
- GSTP1 (glutathione S-transferase pi 1)
- LZTS3 (leucine zipper tumor suppressor family member 3)
- SAT1 (spermidine/spermine N1-acetyltransferase 1)
- UQCRQ (ubiquinol-cytochrome c reductase complex III subunit VII)
- PLAAT4 (phospholipase A and acyltransferase 4)
- RGS2 (regulator of G protein signaling 2)

Down-regulated or lower (80):
- NOTCH2 (notch receptor 2)
- AURKA (aurora kinase A)
- BAG3 (BAG cochaperone 3)
- RAE1 (ribonucleic acid export 1)
- TAB2 (TGF-beta activated kinase 1 (MAP3K7) binding protein 2)
- CD24 (CD24 molecule)
- ARMCX2 (armadillo repeat containing X-linked 2)
- MYBPC1 (myosin binding protein C1)
- CDC20 (cell division cycle 20)
- OPN3 (opsin 3)
- CDC42EP3 (CDC42 effector protein 3)
- NET1 (neuroepithelial cell transforming 1)
- ZNF217 (zinc finger protein 217)
- TOB1 (transducer of ERBB2, 1)
- BASP1 (brain abundant membrane attached signal protein 1)
- LXN (latexin)
- GATA3 (GATA binding protein 3)
- GSPT2 (G1 to S phase transition 2)
- CCNA2 (cyclin A2)
- IGFBP4 (insulin like growth factor binding protein 4)
- JCHAIN (joining chain of multimeric IgA and IgM)
- TSPYL5 (TSPY like 5)
- PHF20 (PHD finger protein 20)
- UBE2I (ubiquitin conjugating enzyme E2 I)
- DKK1 (dickkopf Wnt signaling pathway inhibitor 1)
- NRIP1 (nuclear receptor interacting protein 1)
- UBE2C (ubiquitin conjugating enzyme E2 C)
- NPY1R (neuropeptide Y receptor Y1)
- CSTF1 (cleavage stimulation factor subunit 1)
- HSPH1 (heat shock protein family H (Hsp110) member 1)
- GINS2 (GINS complex subunit 2)
- KRT23 (keratin 23)
- TFAP2C (transcription factor AP-2 gamma)
- ADNP (activity dependent neuroprotector homeobox)
- JADE2 (jade family PHD finger 2)
- PCNA (proliferating cell nuclear antigen)
- XBP1 (X-box binding protein 1)
- ATP1B1 (ATPase Na+/K+ transporting subunit beta 1)
- FGFR2 (fibroblast growth factor receptor 2)
- HSPA8 (heat shock protein family A (Hsp70) member 8)
- H2AX (H2A.X variant histone)
- SUV39H1 (SUV39H1 histone lysine methyltransferase)
- IGF1R (insulin like growth factor 1 receptor)
- DNAJB1 (DnaJ heat shock protein family (Hsp40) member B1)
- DBF4 (DBF4-CDC7 kinase regulatory subunit)
- TIMM9 (translocase of inner mitochondrial membrane 9)
- TXLNA (taxilin alpha)
- TMX4 (thioredoxin related transmembrane protein 4)
- MARCKS (myristoylated alanine rich protein kinase C substrate)
- MARCKSL1 (MARCKS like 1)
- RNPS1 (RNA binding protein with serine rich domain 1)
- IST1 (IST1 factor associated with ESCRT-III)
- CCNB2 (cyclin B2)
- GRWD1 (glutamate rich WD repeat containing 1)
- TACSTD2 (tumor associated calcium signal transducer 2)
- KLHL21 (kelch like family member 21)
- HSPA1A (heat shock protein family A (Hsp70) member 1A)
- KRT14 (keratin 14)
- CDC25A (cell division cycle 25A)
- NUP62 (nucleoporin 62)
- CYP1B1 (cytochrome P450 family 1 subfamily B member 1)
- LTF (lactotransferrin)
- RNMT (RNA guanine-7 methyltransferase)
- POLE2 (DNA polymerase epsilon 2, accessory subunit)
- ATMIN (ATM interactor)
- SESN1 (sestrin 1)
- NOL11 (nucleolar protein 11)
- TFF1 (trefoil factor 1)
- KRT7 (keratin 7)
- ARMCX6 (armadillo repeat containing X-linked 6)
- SOX4 (SRY-box transcription factor 4)
- USP22 (ubiquitin specific peptidase 22)
- ACTA1 (actin alpha 1, skeletal muscle)
- MYBL1 (MYB proto-oncogene like 1)
- USP7 (ubiquitin specific peptidase 7)
- DLK1 (delta like non-canonical Notch ligand 1)
- GREB1 (growth regulating estrogen receptor binding 1)
- BAMBI (BMP and activin membrane bound inhibitor)
- ABCF3 (ATP binding cassette subfamily F member 3)
- ZFP36L2 (ZFP36 like 2 zinc finger CCCH-type)

Set: LJP006 MCF7 24H-CGP-60474-1.11
